CPC006 MCF7 24H-cyclosporine-10.0
Homo sapiens, Enrichr library LINCS L1000 Chem Pert

Set type: genes differentially expressed after treatment with a drug or compound
Resource: https://clue.io/

Up-regulated or higher (66):
- TAF1A (TATA-box binding protein associated factor, RNA polymerase I subunit A)
- IGHM (immunoglobulin heavy constant mu)
- CBLL1 (Cbl proto-oncogene like 1)
- ADCY2 (adenylate cyclase 2)
- DCAF10 (DDB1 and CUL4 associated factor 10)
- XPNPEP2 (X-prolyl aminopeptidase 2)
- RRP8 (ribosomal RNA processing 8)
- ABI2 (abl interactor 2)
- CEP104 (centrosomal protein 104)
- CCL25 (C-C motif chemokine ligand 25)
- DPT (dermatopontin)
- ALMS1 (ALMS1 centrosome and basal body associated protein)
- AMACR (alpha-methylacyl-CoA racemase)
- HLA-DRA (major histocompatibility complex, class II, DR alpha)
- ATP6V1C1 (ATPase H+ transporting V1 subunit C1)
- NRP2 (neuropilin 2)
- EPN2 (epsin 2)
- PRKAG2 (protein kinase AMP-activated non-catalytic subunit gamma 2)
- TAF6 (TATA-box binding protein associated factor 6)
- TBC1D1 (TBC1 domain family member 1)
- TRIM13 (tripartite motif containing 13)
- CDH3 (cadherin 3)
- HSD17B11 (hydroxysteroid 17-beta dehydrogenase 11)
- GDI2 (GDP dissociation inhibitor 2)
- PACSIN3 (protein kinase C and casein kinase substrate in neurons 3)
- HESX1 (HESX homeobox 1)
- ARID4B (AT-rich interaction domain 4B)
- ADAMTS5 (ADAM metallopeptidase with thrombospondin type 1 motif 5)
- GAPDH (glyceraldehyde-3-phosphate dehydrogenase)
- ELF5 (E74 like ETS transcription factor 5)
- PNP (purine nucleoside phosphorylase)
- EI24 (EI24 autophagy associated transmembrane protein)
- MRM2 (mitochondrial rRNA methyltransferase 2)
- ADH5 (alcohol dehydrogenase 5 (class III), chi polypeptide)
- PGAM1 (phosphoglycerate mutase 1)
- GRID2 (glutamate ionotropic receptor delta type subunit 2)
- ASCL1 (achaete-scute family bHLH transcription factor 1)
- CLN5 (CLN5 lysosomal BMP synthase)
- TATDN2 (TatD DNase domain containing 2)
- BTF3P11 (basic transcription factor 3 pseudogene 11)
- AP3S2 (adaptor related protein complex 3 subunit sigma 2)
- RETREG2 (reticulophagy regulator family member 2)
- ASRGL1 (asparaginase and isoaspartyl peptidase 1)
- AOX1 (aldehyde oxidase 1)
- SNCA (synuclein alpha)
- BLOC1S1 (biogenesis of lysosomal organelles complex 1 subunit 1)
- NPRL3 (NPR3 like, GATOR1 complex subunit)
- ATP2A3 (ATPase sarcoplasmic/endoplasmic reticulum Ca2+ transporting 3)
- MAPKBP1 (mitogen-activated protein kinase binding protein 1)
- MARS1 (methionyl-tRNA synthetase 1)
- COLGALT2 (collagen beta(1-O)galactosyltransferase 2)
- CAV2 (caveolin 2)
- ATXN1 (ataxin 1)
- C2CD5 (C2 calcium dependent domain containing 5)
- B9D2 (B9 domain containing 2)
- C1orf56 (chromosome 1 open reading frame 56)
- FBXW10B (F-box and WD repeat domain containing 10B)
- GRM5 (glutamate metabotropic receptor 5)
- KRIT1 (KRIT1 ankyrin repeat containing)
- APOE (apolipoprotein E)
- BCAT2 (branched chain amino acid transaminase 2)
- IGF1R (insulin like growth factor 1 receptor)
- CHST5 (carbohydrate sulfotransferase 5)
- HDC (histidine decarboxylase)
- RPA2 (replication protein A2)
- ITGA4 (integrin subunit alpha 4)

Down-regulated or lower (71):
- ACTB (actin beta)
- ACTR5 (actin related protein 5)
- ADAM5 (ADAM metallopeptidase domain 5 (pseudogene))
- ALX3 (ALX homeobox 3)
- AMD1 (adenosylmethionine decarboxylase 1)
- AMH (anti-Mullerian hormone)
- ANKRA2 (ankyrin repeat family A member 2)
- ANXA3 (annexin A3)
- ANXA5 (annexin A5)
- APBA2 (amyloid beta precursor protein binding family A member 2)
- APPBP2 (amyloid beta precursor protein binding protein 2)
- ARHGAP15 (Rho GTPase activating protein 15)
- ARHGDIB (Rho GDP dissociation inhibitor beta)
- ARL1 (ARF like GTPase 1)
- ASB1 (ankyrin repeat and SOCS box containing 1)
- ATP8B4 (ATPase phospholipid transporting 8B4 (putative))
- BACH1 (BTB domain and CNC homolog 1)
- BBS4 (Bardet-Biedl syndrome 4)
- BCAR3 (BCAR3 adaptor protein, NSP family member)
- BFSP2 (beaded filament structural protein 2)
- CADM4 (cell adhesion molecule 4)
- CD47 (CD47 molecule)
- CD86 (CD86 molecule)
- CDC16 (cell division cycle 16)
- CDH18 (cadherin 18)
- CDKL5 (cyclin dependent kinase like 5)
- CENPA (centromere protein A)
- CES3 (carboxylesterase 3)
- CNIH1 (cornichon family member 1)
- COL5A1 (collagen type V alpha 1 chain)
- COPS5 (COP9 signalosome subunit 5)
- DAXX (death domain associated protein)
- DEGS1 (delta 4-desaturase, sphingolipid 1)
- DKC1 (dyskerin pseudouridine synthase 1)
- DLX4 (distal-less homeobox 4)
- DNAJC1 (DnaJ heat shock protein family (Hsp40) member C1)
- DUSP3 (dual specificity phosphatase 3)
- EED (embryonic ectoderm development)
- EIF4G1 (eukaryotic translation initiation factor 4 gamma 1)
- ENOPH1 (enolase-phosphatase 1)
- ESRRA (estrogen related receptor alpha)
- FERMT2 (FERM domain containing kindlin 2)
- FGF18 (fibroblast growth factor 18)
- FOLH1 (folate hydrolase 1)
- FRAT2 (FRAT regulator of Wnt signaling pathway 2)
- FUBP1 (far upstream element binding protein 1)
- FXYD3 (FXYD domain containing ion transport regulator 3)
- GFI1B (growth factor independent 1B transcriptional repressor)
- GMIP (GEM interacting protein)
- GPATCH3 (G-patch domain containing 3)
- GPLD1 (glycosylphosphatidylinositol specific phospholipase D1)
- GPX7 (glutathione peroxidase 7)
- GRK3 (G protein-coupled receptor kinase 3)
- GTF2A1 (general transcription factor IIA subunit 1)
- GUCY1A2 (guanylate cyclase 1 soluble subunit alpha 2)
- HROB (homologous recombination factor with OB-fold)
- ITGB5 (integrin subunit beta 5)
- LSR (lipolysis stimulated lipoprotein receptor)
- MYL9 (myosin light chain 9)
- NENF (neudesin neurotrophic factor)
- PRUNE1 (prune exopolyphosphatase 1)
- PSME2 (proteasome activator subunit 2)
- PTPRC (protein tyrosine phosphatase receptor type C)
- PTPRK (protein tyrosine phosphatase receptor type K)
- RPN1 (ribophorin I)
- SACK1E (scaffolding CK1 anchoring protein E)
- STAT5B (signal transducer and activator of transcription 5B)
- TFDP1 (transcription factor Dp-1)
- TIMM17B (translocase of inner mitochondrial membrane 17B)
- WASF3 (WASP family member 3)
- ZC2HC1C (zinc finger C2HC-type containing 1C)
